# LJP005 SKBR3 3H-HG-5-113-01-0.37

Organism: Homo sapiens
Source: Enrichr library LINCS L1000 Chem Pert
Set type: genes differentially expressed after treatment with a drug or compound
Resource: https://clue.io/

Up-regulated or higher (42):
AKR1C1, AKR1C3, ALB, ALDH5A1, ANKRD10, CCND1, CEACAM1, CEACAM5, CEACAM6, CKAP4, CRABP1, DPYSL2, DSP, ETS2, FABP4, GATA3, H1-2, H2AC6, KRT7, MT1E, MT1F, MT1G, MT1H, MT1HL1, MT1X,
MT2A, NPY1R, NREP, PAWR, PLPP3, POSTN, PSCA, S100P, SCGB2A2, SCUBE2, SGK1, STC2, TCF7L2, TFF1, TFF3, TMT1A, TSPAN7

Down-regulated or lower (21):
BUD31, CCND2, CELF2, DKK3, DLD, F13A1, F3, FOXF1, LITAF, LSM5, ME1, PFDN4, PON2, RNASE1, SEC61G, SLC25A13, SOX9, STAMBP, SUMO2, TBP, UCP2
